Set: Mouse kidney 25 weeks vs 100 weeks GSE41018 aging:399
Species: Mus musculus
Database: Enrichr library Aging Perturbations from GEO
Study: GSE41018
Set type: genes differentially expressed between older and younger samples
Resource: http://www.ncbi.nlm.nih.gov/geo/

Up-regulated or higher (323):
Gas6, Laptm4a, Rps14, Ndufa7, Sostdc1, Rps4x, Umod, S100a6, Csrp2, Selenos, Kng1, Cox7a2l, Rps7, Rpl37a, Rpl41, Agrn, Abhd14b, Oat, Spp1, Rps9, Atp1b1, Mgst3, Mtch1, B2m, Nudt4,
Ndufc2, Rabggtb, Snn, Herpud1, Cbr3, Hao2, Lcn2, Grina, Rpl27, Prdx4, Mgp, Gsta2, Rps17, Tacstd2, Tmem52b, Wfdc15b, Acot3, Rps6, Rpl23, Sgk1, Cox5a, Rps19, Tmem174, Miox, Fcgr4,
Scd1, Anxa2, Atp1b3, Nrbp2, Serpina1d, Napsa, Fabp3, Tuba1b, Tmsb4x, Gstz1, Prkar1a, Sult1c2, Rpl12, Cdkn1c, Cldn16, Mrps6, Cryab, Aqp1, Coxfa4, Arhgap24, Zfp36l1, Sult1d1, Bag1, Cyp2d9, Tmem184b,
Acss1, Igfbp5, Rpl3, Lgals3bp, Itm2b, Rpl38, Dbp, Prlr, Pdpn, Dcn, Ccdc198, Ifitm3, Dbi, Rps20, Gpc3, Cstb, Zfyve21, Cox5b, Mrpl23, Cox8a, Gstt3, Ccdc107, Pkm, Dtnbp1, Mt1,
Atp1a1, Ifi27, Egr1, Ly6c1, Ndufa13, Rpl24, Fgf1, H2-Eb1, Sh3bgrl3, Scarf2, Rps24, Atp5pb, Hsd3b4, Gstm5, Fermt1, Ephx1, Ndufa5, Gstm1, Pim3, Sat1, Atp5pd, Eif4h, Trf, Rps21, Neu1,
Tmem147, Ddrgk1, Acsl5, Eif3i, Ca15, Esam, Prodh2, Uroc1, Degs1, Ctsb, Mgrn1, Nupr1, Cyp2d12, Emp1, Rarres2, Gabarapl1, Abcb1b, Fads1, Eif3f, Emc10, Rps27, Hsd17b4, Arhgef3, S100a11, Kynu,
Ccn2, S100a1, Ndufs3, Slc12a3, C3, Tbca, Hoxb7, Cdo1, Cox6c, Acaa1b, Aplp2, Cyp4a14, Rnaset2b, Hoxd8, Rpl18, F2r, Slc12a1, Cfd, Cyp2d22, Lyz1, Rpl35, Ier3, Rps12, Rps16, Rbm3,
Igfbp7, Gpx3, Ctnnal1, Anxa3, Rasl11b, Btf3, Rps10, Cyp2a5, Lgals3, Clu, Clcnka, Hint2, Park7, Rpl9, Cd59a, Nox4, Serping1, Rab11b, Spink1, Fxyd2, Rpl34, Ivns1abp, Atp5f1c, Apoe, Gsta3,
Uqcc2, Zyx, Guca2b, Cp, Dync1i2, Cotl1, Laptm5, Aqp3, Serpina1b, Rps25, Slc25a3, Gm6548, Gsto1, Pcbp2, Bicc1, H2-Ab1, Ndufb8, Uqcr10, Npm1, Ctnna1, Cox6b1, Rpl36al, Rpl36a, Aldh2, Fxyd4, Ssr4,
Bgn, Efhd1, Hnrnpab, Uqcrh, Aif1l, Psg23, Btg1, Aqp2, Acot1, Vps28, Glb1l2, Rps8, Slc2a1, Il11ra1, Mif, Srsf5, Cox7c, Prnp, Clcnkb, Rps26, Dnase1, Gstk1, Kng2, Ifitm2, Dazap2,
Cd9, Ppp2ca, Akr1c19, Vcam1, Nuak2, Rabac1, Arpc5, Iscu, Ckb, Acly, Cbr1, Slc25a5, Mrpl33, Nccrp1, Atp5mc1, Rpl10, Egf, Rida, Rpl35a, Rpl39, Esrrb, Ppp1r1a, Mgst1, Rpl23a, Cst3,
Gsta4, Rplp1, Dusp1, Rpl5, Slc6a6, Atp5mg, Ubl5, Idh1, Psme1, Gstt1, Arf1, Nipsnap1, Atp5if1, Stard4, Alpl, Ccnd1, Wfdc2, Cd63, Anxa5, Hp1bp3, Serpina1f, H3f3b, Rps15, Blvra, Cd74,
Rps13, Scin, Kcnk1, Litaf, Ndufv2, Ugt1a10, Fau, Rps3, Tceal9, Cd81, Sqle, Acaa1a, Gstm2, Plau, Echs1, Cox4i1, Rpl37, Serpina1a, Rpl28, Cox6a1, C1qb, Bdh2

Down-regulated or lower (277):
Akr1a1, Ly6e, Uqcrc2, Lpl, Clpx, Tmem45b, Bsdc1, Pdk4, Atp6v1h, Lamp1, St6galnac2, Cyb5a, Evc, Cyp4a12b, Me1, Slc22a7, Ubb-ps, Fars2, Maf1, Trib2, Stard10, Ehhadh, Gm5512, Vil1, Ldhd,
Nceh1, Alas1, Ubc, Tmt1b, Atp5mf, H6pd, Erich4, Slc34a1, Nt5e, Selenop, Odc1, Coasy, Hba-a1, Fbp1, Ttr, Cpt2, Pdia3, Pon2, Ghr, Slc22a2, Gclm, Klk1b4, Lrpap1, Sypl2, G6pc1,
Mien1, Chordc1, Slc26a4, Atp5mj, Enpp6, Cyba, H2bc11, Dpp7, Tcn2, Smarca2, Ugt3a1, Ldc1, Ass1, Mrps33, Gapdh, Fkbp4, H2ac20, Vcp, Tufm, Slc22a6, Nedd8, Cdhr5, Nme2, Pi4ka, Erp29,
Mpv17l, Fah, Timm8b, Sqstm1, Igfbp4, Cd164, Hmgcs1, Adh1, Cyp4b1, Oxct1, C1qtnf3, Ctsh, Degs2, Hibadh, Slc27a2, Cisd1, Acot12, Bckdha, Them7, Rnf181, Thnsl2, Aco2, Slc29a3, Sypl1, Angptl4,
Stip1, Ccpg1, Bkgd, Slc9a8, Fth1, Kap, Mtres1, Ivd, Ndufv1, Rangap1, Cyp7b1, Inmt, Man2b1, Ugt3a2, Cmtm6, Dgat2, Klk1b5, Sfxn1, Cyp24a1, Sod1, Cyp4a12a, Hspd1, Ces1f, Npm3, Itgb6,
Sod2, Aldh3a2, Serpinf2, Ndufs6, Htra1, Pank1, Esm1, Rgl1, Mat2a, Smdt1, Trap1, Atp5mc3, Mrpl38, Timp3, Hspa8, Ecsit, Lamtor4, Tmem150a, Abca3, Mia2, Ldha, Dao, Agps, Ndufa6, Lrp10,
Rnpepl1, 4833439L19Rik, Glyat, Slc22a12, Idh3b, Slc1a1, Prdx5, Klf9, Slc19a1, Psap, Psmd13, AI317395, Cndp2, Ces1d, Usp20, Ttc36, Entpd4, Glb1, Taldo1, Hsd11b1, Aacs, Proc, Khk, Tango2, Atp6v1b2,
Psmc2, Npm3-ps1, Csad, Klk1, Lipo1, Slc25a39, Cltrn, Chst7, Grhpr, Gcnt1, Nit1, Pdzk1, Nadk, Gusb, Farsb, Uap1l1, Ca4, Slc67a1, Nat8f1, Preb, Ech1, Eci3, Wsb2, Slc22a1, Hnf1b,
Haao, Kyat1, H1f2, Ly6a, Pepd, Acy3, Apeh, Acsm3, P4hb, Ndrg1, Rnu6, Fcgrt, Mlxipl, Sec11a, Tmem208, Aspdh, Hsp90ab1, Ugt8a, Osbpl9, Gspt1, H2bc7, Gmpr, Fhl1, Galnt11, Stt3b,
Slc47a1, Arl6ip1, Treh, Azgp1, Cldn2, Slc51a, Keg1, Mfsd1, Uqcrc1, Mep1a, H2bc9, Ndufa1, Nudt19, Higd2a, Mogat1, Slc46a3, Uqcr11, Slc5a8, Mapk14, Abcd3, Cib1, Klhdc2, Ndufv3, Ggt1, Mpp1,
Atp6v1e1, Kl, Cyp2e1, Amn, Rnf10, Smpdl3a, Msrb1, Tmem176b, Akr7a5, Aldh8a1, Errfi1, Nudt8, Acadm, Cyp2j13, Bscl2, Nr1h4, Timd2, Lgmn, Mrpl50, Ascc1, Taf10, Arsb, Ephx2, Gars1, Sord,
Lman2l, Fmo1
